Gene set: CPC006 LOVO 6H-su11652-10.0
Species: Homo sapiens
Database: Enrichr library LINCS L1000 Chem Pert
Set type: genes differentially expressed after treatment with a drug or compound
Resource: https://clue.io/

Up-regulated or higher (96):
- ABCA5 (ATP binding cassette subfamily A member 5)
- ACAA2 (acetyl-CoA acyltransferase 2)
- ADAM20 (ADAM metallopeptidase domain 20)
- ADRA2A (adrenoceptor alpha 2A)
- ADRB2 (adrenoceptor beta 2)
- AFF1 (ALF transcription elongation factor 1)
- AMDHD2 (amidohydrolase domain containing 2)
- ANK1 (ankyrin 1)
- ANKRA2 (ankyrin repeat family A member 2)
- AP2S1 (adaptor related protein complex 2 subunit sigma 1)
- APAF1 (apoptotic peptidase activating factor 1)
- ARHGEF16 (Rho guanine nucleotide exchange factor 16)
- ARID5B (AT-rich interaction domain 5B)
- ARSD (arylsulfatase D)
- ATP5F1D (ATP synthase F1 subunit delta)
- AURKA (aurora kinase A)
- C5 (complement C5)
- C6orf62 (chromosome 6 open reading frame 62)
- CACNG4 (calcium voltage-gated channel auxiliary subunit gamma 4)
- CACNG5 (calcium voltage-gated channel auxiliary subunit gamma 5)
- CADM4 (cell adhesion molecule 4)
- CARMIL1 (capping protein regulator and myosin 1 linker 1)
- CASP1 (caspase 1)
- CERS4 (ceramide synthase 4)
- CLDN7 (claudin 7)
- CLIP1 (CAP-Gly domain containing linker protein 1)
- COL1A1 (collagen type I alpha 1 chain)
- COPS7B (COP9 signalosome subunit 7B)
- COPS8 (COP9 signalosome subunit 8)
- COPZ1 (coat protein complex I subunit zeta 1)
- CTBP2 (C-terminal binding protein 2)
- CTNNAL1 (catenin alpha like 1)
- CTSZ (cathepsin Z)
- DCAF11 (DDB1 and CUL4 associated factor 11)
- DDX28 (DEAD-box helicase 28)
- DHTKD1 (dehydrogenase E1 and transketolase domain containing 1)
- DICER1 (dicer 1, ribonuclease III)
- DSG2 (desmoglein 2)
- DTNA (dystrobrevin alpha)
- DTX2 (deltex E3 ubiquitin ligase 2)
- DUSP6 (dual specificity phosphatase 6)
- EDEM3 (ER degradation enhancing alpha-mannosidase like protein 3)
- EMC7 (ER membrane protein complex subunit 7)
- ESR1 (estrogen receptor 1)
- FAM131B (family with sequence similarity 131 member B)
- FBL (fibrillarin rRNA 2'-O-methyltransferase)
- FBXO9 (F-box protein 9)
- GGCX (gamma-glutamyl carboxylase)
- GSC2 (goosecoid homeobox 2)
- HAVCR1 (hepatitis A virus cellular receptor 1)
- HIC2 (HIC ZBTB transcriptional repressor 2)
- HNF4G (hepatocyte nuclear factor 4 gamma)
- HUNK (hormonally up-regulated Neu-associated kinase)
- IDH3A (isocitrate dehydrogenase (NAD(+)) 3 catalytic subunit alpha)
- IFNW1 (interferon omega 1)
- IL6ST (interleukin 6 cytokine family signal transducer)
- IMPDH1 (inosine monophosphate dehydrogenase 1)
- JMJD7 (jumonji domain containing 7)
- KAT8 (lysine acetyltransferase 8)
- KCNMA1 (potassium calcium-activated channel subfamily M alpha 1)
- KDM3A (lysine demethylase 3A)
- KIAA0509
- L1CAM (L1 cell adhesion molecule)
- LOXL1 (lysyl oxidase like 1)
- MARF1 (meiosis regulator and mRNA stability factor 1)
- MVB12B (multivesicular body subunit 12B)
- NAXD (NAD(P)HX dehydratase)
- NET1 (neuroepithelial cell transforming 1)
- NOTCH1 (notch receptor 1)
- NOX4 (NADPH oxidase 4)
- NPAS2 (neuronal PAS domain protein 2)
- NPM3 (nucleophosmin/nucleoplasmin 3)
- NQO2 (N-ribosyldihydronicotinamide:quinone dehydrogenase 2)
- NR0B1 (nuclear receptor subfamily 0 group B member 1)
- NR0B2 (nuclear receptor subfamily 0 group B member 2)
- OGFRL1 (opioid growth factor receptor like 1)
- P2RY14 (purinergic receptor P2Y14)
- P2RY2 (purinergic receptor P2Y2)
- PDE4DIP (phosphodiesterase 4D interacting protein)
- PGRMC1 (progesterone receptor membrane component 1)
- PHKB (phosphorylase kinase regulatory subunit beta)
- PPFIBP2 (PPFIB scaffold protein 2)
- PPIA (peptidylprolyl isomerase A)
- PTPN21 (protein tyrosine phosphatase non-receptor type 21)
- PTPRC (protein tyrosine phosphatase receptor type C)
- RAD51C (RAD51 paralog C)
- RBCK1 (RANBP2-type and C3HC4-type zinc finger containing 1)
- RIMS2 (regulating synaptic membrane exocytosis 2)
- RTN3 (reticulon 3)
- SYK (spleen associated tyrosine kinase)
- TAX1BP1 (Tax1 binding protein 1)
- TLL2 (tolloid like 2)
- UBE2C (ubiquitin conjugating enzyme E2 C)
- VWA7 (von Willebrand factor A domain containing 7)
- WASHC3 (WASH complex subunit 3)
- ZNF329 (zinc finger protein 329)

Down-regulated or lower (76):
- TRPV6 (transient receptor potential cation channel subfamily V member 6)
- UTP25 (UTP25 small subunit processome component)
- ADM (adrenomedullin)
- CACTIN (cactin, spliceosome C complex subunit)
- CRB1 (crumbs cell polarity complex component 1)
- DNAJB1 (DnaJ heat shock protein family (Hsp40) member B1)
- HDGFL3 (HDGF like 3)
- MAPKAPK2 (MAPK activated protein kinase 2)
- CDC14A (cell division cycle 14A)
- CHML (CHM like Rab escort protein)
- COASY (Coenzyme A synthase)
- ATXN7L1 (ataxin 7 like 1)
- CD300A (CD300a molecule)
- GABBR1 (gamma-aminobutyric acid type B receptor subunit 1)
- CADM1 (cell adhesion molecule 1)
- CABP1 (calcium binding protein 1)
- B4GALT1 (beta-1,4-galactosyltransferase 1)
- IGF1R (insulin like growth factor 1 receptor)
- BUB1 (BUB1 mitotic checkpoint serine/threonine kinase)
- GYG2 (glycogenin 2)
- ADGRB3 (adhesion G protein-coupled receptor B3)
- STAT5B (signal transducer and activator of transcription 5B)
- AZGP1P1 (AZGP1 pseudogene 1)
- CRNN (cornulin)
- CCNC (cyclin C)
- GATA3 (GATA binding protein 3)
- CRYZ (crystallin zeta)
- HNRNPH2 (heterogeneous nuclear ribonucleoprotein H2)
- RBM6 (RNA binding motif protein 6)
- AK2 (adenylate kinase 2)
- HLF (HLF transcription factor, PAR bZIP family member)
- COPS8 (COP9 signalosome subunit 8)
- ATP6V1D (ATPase H+ transporting V1 subunit D)
- RAB21 (RAB21, member RAS oncogene family)
- GATA2 (GATA binding protein 2)
- HNRNPH3 (heterogeneous nuclear ribonucleoprotein H3)
- NGRN (neugrin, neurite outgrowth associated)
- LOC440434
- PMM2 (phosphomannomutase 2)
- ARID4B (AT-rich interaction domain 4B)
- ASF1B (anti-silencing function 1B histone chaperone)
- C2orf72 (chromosome 2 open reading frame 72)
- SNHG20 (small nucleolar RNA host gene 20)
- PLPP1 (phospholipid phosphatase 1)
- CLN3 (CLN3 lysosomal/endosomal transmembrane protein, battenin)
- DAXX (death domain associated protein)
- BBS4 (Bardet-Biedl syndrome 4)
- CLIC4 (CLIC family member 4)
- DNM1 (dynamin 1)
- EBP (EBP cholestenol delta-isomerase)
- CHRNG (cholinergic receptor nicotinic gamma subunit)
- STK39 (serine/threonine kinase 39)
- IQGAP1 (IQ motif containing GTPase activating protein 1)
- OXCT1 (3-oxoacid CoA-transferase 1)
- MBD3 (methyl-CpG binding domain protein 3)
- ARPP19 (cAMP regulated phosphoprotein 19)
- GPAA1 (glycosylphosphatidylinositol anchor attachment 1)
- ASPM (assembly factor for spindle microtubules)
- TCEA2 (transcription elongation factor A2)
- ADAM23 (ADAM metallopeptidase domain 23)
- USP14 (ubiquitin specific peptidase 14)
- CHD3 (chromodomain helicase DNA binding protein 3)
- ACOT7 (acyl-CoA thioesterase 7)
- AJAP1 (adherens junctions associated protein 1)
- SMNDC1 (survival motor neuron domain containing 1)
- CTNNA1 (catenin alpha 1)
- FAM222B (family with sequence similarity 222 member B)
- BABAM2 (BRISC and BRCA1 A complex member 2)
- MIF (macrophage migration inhibitory factor)
- LSR (lipolysis stimulated lipoprotein receptor)
- HLTF (helicase like transcription factor)
- CD209 (CD209 molecule)
- SESN1 (sestrin 1)
- LINC01565 (long independently transcribed non-coding RNA 1565)
- AKR1C1 (aldo-keto reductase family 1 member C1)
- DPP4 (dipeptidyl peptidase 4)
